BRD-K28180706_4-chloro-N-{4-[2,2,2-trifluoro-1-hydroxy-1-(trifluoromethyl)ethyl]phenyl}benzamide_VCAP_6.0_h_10.0_um
Homo sapiens, Harmonizome dataset LINCS L1000 CMAP Signatures of Differentially Expressed Genes for Small Molecules

Set type: small molecule perturbation
Association: gene-small molecule associations by differential expression of gene following small molecule perturbation
Measurement: gene expression by L1000 assay

Increased expression (21):
1060P11.3, AKR1C3, CDH1, CTNNAL1, CXCL14, DST, FABP5, HES1, KRT10, KRT7, LIMCH1, MTA1, RARRES1, RGS4, SERPINB5, SFRP1, SLPI, TACSTD2, TCN1, TPD52L1, VLDLR

Decreased expression (17):
LDLR, TXNIP, SHB, IDI1, SCD, DHCR7, FDPS, CETN2, CYP51A1, HMGCS1, INSIG1, NSDHL, MSMO1, LCN2, SQLE, LSS, MEIS2
